Organism: Homo sapiens
Source: Enrichr library HDSigDB Human 2021
Set type: gene signatures collected for Huntington's disease research
Resource: https://www.hdinhd.org/

Genes (19):
- DLG4 (discs large MAGUK scaffold protein 4)
- HSP90AB3P (heat shock protein 90 alpha family class B member 3, pseudogene)
- HSP90AB1 (heat shock protein 90 alpha family class B member 1)
- UBA1 (ubiquitin like modifier activating enzyme 1)
- NPM1 (nucleophosmin 1)
- CAMK2A (calcium/calmodulin dependent protein kinase II alpha)
- HNRNPUL2 (heterogeneous nuclear ribonucleoprotein U like 2)
- GRIN1 (glutamate ionotropic receptor NMDA type subunit 1)
- RPS8 (ribosomal protein S8)
- RPL18 (ribosomal protein L18)
- SYT2 (synaptotagmin 2)
- PRPF38B (pre-mRNA processing factor 38B)
- DNAJA1 (DnaJ heat shock protein family (Hsp40) member A1)
- G3BP2 (G3BP stress granule assembly factor 2)
- TRIM2 (tripartite motif containing 2)
- SRSF7 (serine and arginine rich splicing factor 7)
- TUBA4A (tubulin alpha 4a)
- NOP58 (NOP58 ribonucleoprotein)
- AHCYL1 (adenosylhomocysteinase like 1)

Gene set: Insoluble Proteins Decreased In Brain Of 5 Wk R6/2 Mice Vs WT PMID29166617
Study: PMID:29166617
